CPC010 HT29 6H-BRD-K06765193-10.0
Homo sapiens, Enrichr library LINCS L1000 Chem Pert

Set type: genes differentially expressed after treatment with a drug or compound
Resource: https://clue.io/

Up-regulated or higher (50):
APOE EDEM3 CAPZA2 AKR1B1 PMM2 SMC1A CFH CMAS ZNF329 PLXNA1 INVS IGHM AMZ2 NPBWR2 IL17RC HBB CCHCR1 ATP2B2 SH3BP5 FAM149B1 RAI14 C6orf62 C5 ALDOB MAP2K4
NR3C1 FN1 ERGIC3 GJB3 UBE2C ESR1 HAX1 AMT CD81 ERLIN1 MELK DDIT4 ZNF586 CDHR1 CDC45 RARB EP300 KLHL21 UBQLN2 RFPL2 HSPH1 BCAT2 RNF34 HEBP1 PTK2B

Down-regulated or lower (13):
EPS8L2, GFPT1, KLHL27, AURKA, DAXX, BAIAP3, TDRD3, EIF2B3, IFT74, EGFR, PLCB3, CD47, CADM4
